# LJP006 SKBR3 3H-canertinib-0.37

Organism: Homo sapiens
Source: Enrichr library LINCS L1000 Chem Pert
Set type: genes differentially expressed after treatment with a drug or compound
Resource: https://clue.io/

Up-regulated or higher (42):
- MSRA (methionine sulfoxide reductase A)
- ACKR3 (atypical chemokine receptor 3)
- TPBG (trophoblast glycoprotein)
- MPDZ (multiple PDZ domain crumbs cell polarity complex component)
- KLK11 (kallikrein related peptidase 11)
- TFF1 (trefoil factor 1)
- SLC2A10 (solute carrier family 2 member 10)
- ITPKB (inositol-trisphosphate 3-kinase B)
- MEIS1 (Meis homeobox 1)
- FGFR3 (fibroblast growth factor receptor 3)
- HSPA2 (heat shock protein family A (Hsp70) member 2)
- SPOCK1 (SPARC (osteonectin), cwcv and kazal like domains proteoglycan 1)
- CRABP2 (cellular retinoic acid binding protein 2)
- FBP1 (fructose-bisphosphatase 1)
- BASP1 (brain abundant membrane attached signal protein 1)
- A2M (alpha-2-macroglobulin)
- TYRP1 (tyrosinase related protein 1)
- EPHA3 (EPH receptor A3)
- CXADR (CXADR cell adhesion molecule)
- MATN2 (matrilin 2)
- GOLGA4 (golgin A4)
- CALD1 (caldesmon 1)
- MAPT (microtubule associated protein tau)
- TFAP2C (transcription factor AP-2 gamma)
- GABBR2 (gamma-aminobutyric acid type B receptor subunit 2)
- CADM1 (cell adhesion molecule 1)
- MMP12 (matrix metallopeptidase 12)
- GPNMB (glycoprotein nmb)
- IGFBP7 (insulin like growth factor binding protein 7)
- TFF3 (trefoil factor 3)
- SYT1 (synaptotagmin 1)
- PCP4 (Purkinje cell protein 4)
- NR2F1 (nuclear receptor subfamily 2 group F member 1)
- GREM1 (gremlin 1, DAN family BMP antagonist)
- CELSR2 (cadherin EGF LAG seven-pass G-type receptor 2)
- ADCY1 (adenylate cyclase 1)
- FOXF2 (forkhead box F2)
- NIBAN1 (niban apoptosis regulator 1)
- ACTG2 (actin gamma 2, smooth muscle)
- RPS4Y1 (ribosomal protein S4 Y-linked 1)
- MYLK (myosin light chain kinase)
- N4BP2L2 (NEDD4 binding protein 2 like 2)

Down-regulated or lower (19):
- ABCA8 (ATP binding cassette subfamily A member 8)
- ACSL1 (acyl-CoA synthetase long chain family member 1)
- AKAP12 (A-kinase anchoring protein 12)
- CA12 (carbonic anhydrase 12)
- CNN3 (calponin 3)
- DCN (decorin)
- FAS (Fas cell surface death receptor)
- FLRT3 (fibronectin leucine rich transmembrane protein 3)
- FXYD2 (FXYD domain containing ion transport regulator 2)
- GPX3 (glutathione peroxidase 3)
- HBEGF (heparin binding EGF like growth factor)
- IRF8 (interferon regulatory factor 8)
- LIF (LIF interleukin 6 family cytokine)
- MRPL33 (mitochondrial ribosomal protein L33)
- MXRA7 (matrix remodeling associated 7)
- RARRES1 (retinoic acid receptor responder 1)
- SGCB (sarcoglycan beta)
- TM4SF1 (transmembrane 4 L six family member 1)
- TPM1 (tropomyosin 1)
